AHR KO MOUSE GSE10082 CREEDSID GENE 1465 DOWN
Mus musculus (genes given as human orthologs), ChEA3 benchmark signatures

Content: genes that go down after a single transcription factor is knocked out, knocked down or overexpressed (GEO study)

Genes (223):
ABCB11 ABCG2 ABHD6 ACY3 ADCY9 ADH4 ADI1 ALG10B ALG6 ALOX5AP ANGPTL4 ANK1 AQP1 AQP8 ARHGEF3 ARRDC3 ATOH8 ATP11C AVPR1A BACH2 BCL6 BLVRB C6 CADM4 CAPN2
CARMIL1 CCNF CD163 CDC42EP4 CELA1 CES4A CFAP20 CITED2 CLN8 CLPX CNMD CNP COL27A1 COLEC12 CPEB2 CYB5B CYP1A2 CYP26B1 CYP7B1 DAPK2 DCLK3 DCT DDAH1 DERL3 DHRS1
DHRS3 DIO1 DNPH1 DYRK2 EHBP1 ELOVL3 ENTPD8 ERO1B F2R FABP5 FAM107B FBXL20 FBXO21 FERMT2 FGD6 FGF1 FGFR3 FITM1 FNIP2 FOLR2 FOXA1 FOXQ1 GADD45G GATM GBE1
GCK GCLC GGCX GLO1 GLUL GPD2 GSE1 GUCD1 GULOP HAO1 HDAC5 HDHD3 HHEX HOPX HSD17B2 HSPB6 HYCC2 IDO2 IFT70B INHBA INHBC INHBE INSIG2 IRF2 IRF6
KCNK5 KDM2B KHK KIFC2 KIFC3 KLHL2 KPNA4 LEAP2 LGR5 LHX6 LIMS2 LIPC LRFN3 MAD2L2 MAP3K5 MAST3 ME1 MET MIEF2 MME MMP15 MN1 MTTP MXRA8 MYLK
NAT8 NIBAN2 NOX4 NPAS2 NPR2 NR0B2 NR1I3 NR1I4 NR3C2 NUCB2 NXPE2 NXT2 OASL OCLN OLFML1 OLIG1 PAQR7 PDE9A PDGFC PDILT PDK1 PDZK1 PEX11A PFN2 PHLDA1
PKHD1 PKLR PLAAT3 PLEKHB1 PLEKHF1 PLSCR2 PNP PNPLA7 PPM1M PPP1R3B PROCA1 PTGR1 PYGL RAD1 RALGAPA2 RARRES1 RASSF5 RETSAT RGS16 RHPN2 RMDN2 RNF125 RNF152 RPS6KA1 RRM2
SCNN1A SCO2 SDR9C7 SERINC2 SERPINA12 SETDB2 SHLD2 SLC16A2 SLC17A3 SLC22A1 SLC22A7 SLC25A47 SLC2A2 SLC30A10 SLC34A2 SLC35A3 SLC39A4 SLC45A3 SLC46A3 SMAGP SMO SMURF1 SORBS1 SOWAHB SPATA2L
SPNS2 SPP1 STAT5B STEAP4 SUCNR1 SUSD4 TACC2 TBC1D2B TENT5A TIPE1 TKFC TLCD2 TMIE TPPP TSC22D1 UFL1 ULK1 UNC119 VCL VMP1 ZBTB16 ZFAND4 ZKSCAN3
